Set: PRKACA KO MOUSE GSE2413 SAMPLE 938
Species: Mus musculus
Database: KEA3, kinase perturbations GEO library
Content: genes that change after a single kinase is perturbed (GEO study)

Genes (315):
Lims2, Ncoa3, Gzma, Hacd2, Cerk, Rasa3, Ifng, Impact, Junb, Wif1, Ubald2, Abcb1b, Mcts2, Midn, Ist1, Hdgfl3, Tnrc6b, Sgk1, Nfil3, Pitpnm1, Cdk2, Eif2ak3, Marchf7, H2bc4, Myb,
St8sia4, H2ac25, Ifnar1, Frat2, Edem1, Stx5a, Med14, Gzmb, Man1a, Lgals7, Itk, Tgtp1, 1200015M12Rik, Gata3, B4galt1, Gm13363, Eps8, Cnot6l, Pigf, Taf13, Trp53inp2, Gm9706, Chmp1b, Ramp3, Batf,
Nin, Scel, Sell, Dppa2, Srsf5, Ctla2b, Glrx, Cirsr, Rhoh, Ifngr1, Crip1, Ablim1, Peli1, Rgcc, Vps37b, Lpxn, Zap70, Per1, Ccr9, Gpsm1, Csrp1, C4bp, Syvn1, Dusp1, Ifit2,
Nop53, Bcl2l11, H1f2, Dppa4, Amot, H2az2, 3930401B19Rik, Stk17b, Ppm1m, Dynlt5, Hes1, Wdr90, Ctla2a, Hif1a, Gpcpd1, Mtch1, Zfand2a, Isg15, Morf4l2, Lmna, Tpst2, Txndc16, Crem, Arid5a, Yaf2,
Rbms2, Atl2, Trim17, Pcmtd2, Hdlbp, Ube2b, Stat5b, Tubb2b, Fbxo9, Bnip3l, Stat3, Bzw2, Por, Hinfp, Saraf, Sqstm1, Serinc1, Txk, Tceal1, Ptpro, Maff, Slc2a3, Tecpr1, Pdcd4, Pld3,
Pnpla8, Tob2, Ceacam1, Tinf2, Nup98, Cd53, Ap1ar, GM19420, Stat1, Olig3, Ptp4a1, Evi2a, Dync1i2, Id2, Fyb1, Marcksl1, Oat, Eeig1, Ubn1, Plekhg2, Celf2, Irgm2, Ppp1r15a, Ptpn22, Rybp,
Gramd2b, Nabp1, Ppp1r10, Dnaja1, H2ax, Rgs2, Hbp1, Ip6k1, Dedd2, Rab11a, Samsn1, Trafd1, Ets1, Snx18, Isy1, Wsb1, Sh2d2a, Zfp64, Map3k1, Chd7, Cacna1c, Nr3c1, Gsk3b, Il12rb2, Oasl1,
Hdhd3, Mknk2, Ndrg1, Slc25a36, Natd1, Lipg, Ccr7, 2700099C18Rik, St7, Dgka, Paip2, Ifngr2, Foxo1, Ier2, Cltc, Fam107b, Hexim1, Fos, Dusp10, Hcls1, Carhsp1, Zbed4, Mapre2, Slc37a3, St3gal1,
Itpkb, Zmynd8, Sla2, Impa2, Plin2, Ago2, Irf8, Plekha2, Arpc3, Sox4, Tnfrsf18, Atp8a2, Esyt1, Ppm1d, Actr1b, H2bc27, Slamf1, Lgals9, Tceal9, Dhx38, Ctse, Map2k3, Helz2, Tax1bp3, Pnrc1,
Clk1, E430024C06RIK, Endou, Aim2, Brd2, Tra2a, Gmfg, Neat1, Lamp2, Ccm2l, Arl4c, Rsbn1, Mrtfa, Esco1, Zfp53, Selenok, Cd24a, Selplg, Sgtb, Ifit1, Spsb4, Rps6ka1, Casp8, AIM1, Fbln1,
Isca1, Ctla4, Shisa5, Tubb2a, Tubb2a-ps2, Rhebl1, Adam9, Abcb1a, Zfp36, Jak2, Jdp2, Wdtc1, Btg1, Pmepa1, Rbm15, Slc35d1, Pdlim2, Nr4a1, Ubiad1, Slain1, Ccng2, Irf1, Hivep1, 2810459M11Rik, AI837181, Trim11,
Tpm4, Ptk2b, Nsun4, Abcb9, Sec14l1, St8sia1, Cd28, Emd, Sgip1, Ythdc1, Vps33b, Sidt2, Actn2, Prkar1a, Mcub, Acer2, Rnf145, Dnajc12, Trat1, Tex2, Epb41, Irgm1, Top1, Dipk2a, Tox4,
Bard1, Igtp, Srgn, Tnfaip8, Emc3, Rhog, Ccpg1, A630072M18Rik, Btg2, Kdm2b, Prkcq, Gadd45a, Syt13, Maged1
